CYP3A7
Homo sapiens, Enrichr library LINCS L1000 CRISPR KO Consensus Sigs

Set type: genes differentially expressed after knockdown, knockout, mutation or overexpression of the named gene
Resource: https://maayanlab.cloud/sigcom-lincs/#/Download

Up-regulated or higher (243):
ABCB6, ABCC3, ABHD2, ACADVL, ACIN1, ACSL1, ACSL3, ADCY9, ADIPOR2, ADO, AGRN, AKR1C1, AKR1C2, AMDHD2, AMIGO2, AMOTL2, ANKRD11, AP3D1, APLP2, ARAP1, ARFGAP1, ASNS, ATG2A, ATP13A3, ATP1B1,
AZGP1, B4GALT5, BAD, BAZ2A, BPIFA1, BRD2, BRD4, BST2, C3, C4BPA, CAMKK2, CAMTA2, CAPN2, CCND1, CCND2, CCNL2, CDIPT, CDKN1A, CHD4, CHST15, COL16A1, COX8A, CP, CREB1, CTSL,
CUX1, CYP1B1, CYTH1, DDAH1, DGCR2, DGKD, DIPK1A, DLC1, DMXL2, DNMT1, DRAM1, DRAP1, DYNC1LI2, EGR1, EGR2, EIF3B, EIF4G3, ELAC2, ELF4, EML3, EMP3, ENC1, ENTPD4, EPHA2, EXOC7,
FADS3, FAM110B, FAM193A, FBN2, FGA, FGB, FGG, FHL2, FLRT3, FN1, FOXD1, FTH1, FZD2, G0S2, GADD45A, GAREM1, GEM, GLA, GNA11, GNAS, GOLGA8A, GOLM1, HELZ, HGS, HIC2,
HMOX1, HOMER3, HSPA1A, HSPA6, IER5, IFI30, IFI6, IGF2R, INHBB, INPP4B, INPPL1, IP6K2, IRAK1, IRS1, ISG15, JMJD1C, JMJD6, KANK2, KLC1, KRT17, KRT7, LAMB3, LAMC2, LIF, LPAR2,
LPCAT1, LPIN2, LY6E, MAEA, MAGEA6, MAPK8IP3, MBOAT7, MBTPS1, ME3, MED13, MEIS1, MEIS2, MICAL1, MLF2, MLPH, MSMB, MTA1, MYC, NAA15, NADK, NBPF10, NFAT5, NFATC3, NISCH, NOP2,
NOTCH2NLA, NUDT9, NXF1, NXN, OBSL1, OSBPL10, P4HTM, PAFAH1B1, PDGFC, PDPK1, PEG10, PICALM, PIEZO1, PIKFYVE, PILRB, PLAAT3, PLK2, PLXNA1, PLXNB2, PNN, PRKCZ, PRSS23, PSMD2, PTP4A3, PTPRE,
RABEP2, RAF1, REC8, REEP1, RGS16, RHOD, RPL10, RRBP1, RTN3, SCAF4, SCG5, SDC4, SEC16A, SEMA3C, SETBP1, SETD5, SF3B2, SGSM2, SHB, SIDT2, SIRPA, SLC20A1, SLC2A6, SLC35D1, SLC38A1,
SLC39A6, SLC4A2, SLC75A1, SLC7A5, SLIT2, SMAD7, SMURF1, SNAI2, SNRNP70, SOBP, SOX4, SPATA20, SPG7, SPINK1, SPRED2, SRRT, STC2, STIP1, STK25, SUGP2, TBC1D9B, TCERG1, TFPI2, TGFB1, TGFBI,
TIMM17B, TIMP1, TIMP3, TNFRSF10B, TNK2, TP53BP2, TRIO, TTC39A, TXNRD1, TYK2, UBR4, VTCN1, WASL, WDR7, ZDHHC7, ZNF512B, ZSWIM8, ZZEF1

Down-regulated or lower (248):
PRKACB SERPINB4 ADAT1 EIF3I COX7B EAPP CASP1 IFI16 CD2 PDE4B SCD5 TPM4 THBD SERPINB9 DMAC2L GJA1 SIRT5 SPINK5 ALDH5A1 RXYLT1 MNDA GPA33 CCNG1 ABHD10 CSGALNACT1
CETN2 SELL OPHN1 FAM171A1 IL16 CDC42 SKAP2 CD52 ACE2 BMP7 KRT1 TCEA1 NMRK1 BUB1 NOX1 ENPP2 CPVL RSL1D1 EIF3M ERAP2 LY96 CD59 MMP12 ARHGAP15 SSBP2
DCUN1D4 ATRAID SLC39A8 SLC35A5 ID4 HSBP1 RPP40 SPON1 KLK8 TPD52L1 FGFR3 CTSS TMEM47 CRELD2 ASCL1 MAP7 MME LPAR6 B3GNT2 PCSK1N TYRP1 LY6D CCNA2 DCK CLEC2B
GYPC APOBEC3B PLAC8 RGS1 DNTT RBM3 RPA3 PTPRZ1 CLDN8 GPM6B HSPA2 FCGBP PDIA3 ITGB3 BMX SPINK4 FLI1 PADI2 MCUB MRPS16 ADIRF SET APIP AKT3 HPGD
DHRS3 FZD6 MRPL42 COMMD8 GSTO1 PELI2 CEMIP ARPC5 SKP1 ESRP1 IL13RA2 FABP5 BAALC ICA1 ATP5F1C MMP3 KRCC1 CSTA BBOX1 PRIM1 MCTP1 HSPB1 MREG GIMAP6 PCSK1
CST7 SAMSN1 HLA-DRA ANXA1 EMP2 DNASE1L3 MUC2 BHLHE41 CLCA4 MAL ATG5 GPR183 MRPL39 IFITM1 CD200 TOX BCL2A1 RPL36 LEFTY1 QRSL1 SPRR1A MDFIC S100A12 RCAN1 S100P
ZNHIT3 MRPS18B NDN S100A7 SPRR1B CLCA1 AOC1 MALL MRPS33 PECR TNFSF10 STOM PLGRKT SOSTDC1 SPRR2B ADAMDEC1 CXADR PLP1 MAD2L1 PLS3 GCA NUP37 KRT6A RCN2 SPC25
NRN1 MAT2B HOXB7 PDK1 ENPP4 ADD3 METRN S100B PRKCH F2RL1 EVI2A CD69 BMP4 CXCL14 MGP SPRR3 ME2 RHOH HBB MCTS1 KRT13 LXN CRABP1 RNASE6 SOX10
NDUFB5 LCP1 CYTIP RBBP4 S100A9 MAP2K6 FABP7 PRKD3 RUBCNL BCL11A TSNAX FERMT1 CXCL12 RCN1 PLPBP PI3 HSD11B2 OLFM4 RSL24D1 SPINT2 TXNDC9 PEX2 TFDP2 PITX1 SLC6A8
NTS ACOX2 PSMD10 DAXX ATP10B TMEM38B FXYD3 HEY1 MMRN1 NEBL AK4 UQCRC2 KRT20 ESD CFI RMND1 ABCG2 LRRC19 CD48 FABP1 DLGAP5 SULT1B1 FAR2
